Organism: Rattus norvegicus
Source: Enrichr library DrugMatrix
Set type: genes differentially expressed in rat or human cells and tissues after a compound
Resource: https://ntp.niehs.nih.gov/drugmatrix/

Up-regulated or higher (307):
Abcb6, Acta2, Actl6a, Acyp1, Adss2, Agrn, Aif1, Akr1a1, Akr7a3, Alad, Alcam, Ammecr1l, Angel2, Ankrd10, Anxa1, Ap2m1, Apoe, Arl2bp, Asb8, Aspg, Atp1b1, Atp5mc1, Atp5po, Atp6v1a, Baz1b,
Bbs2, Bckdhb, Bex3, Bnip3l, Bola1, Bsg, C13h1orf116, C1h11orf58, Calm2, Cavin2, Cavin3, Cbr4, Ccdc17, Ccdc47, Cdc50a, Cdh1, Cdipt, Cdo1, Ces1c, Chchd3, Chmp5, Chrac1, Cltrn, Cmbl, Cnn3,
Cog2, Col4a5, Col6a3, Comt, Cops4, Cox14, Cox7a2l, Cp, Cr1l, Crb3, Ctsh, Ctsl, Cwc27, Cx3cl1, Cxcl12, Cyp2e1, Dab2ip, Dcn, Defb1, Dek, Dennd6a, Diaph1, Dmac2, Dnajc15, Dnmt1,
Dpp4, Dstn, Dus1l, Eif2s1, Eif2s2, Eif3h, Eif4a1, Eif5, Enpep, Epcam, Ephx2, Exosc4, Ezr, Fahd1, Fahd2a, Fam120a, Fam180a, Fbln5, Fbxl5, Fbxw5, Fcgrt, Fmc1, Fuca1, G3bp2, Gal,
Gbe1, Gclm, Gdi2, Ggh, Gnb1, Gnpnat1, Gpm6a, Grpel1, Gss, Gsta2, Gsta3, Gstp1, Haao, Hddc2, Hddc3, Hmga2, Hmgn1, Hnmt, Hnrnpm, Hprt1, Igfbp2, Igfbp3, Ilk, Ipo7, Irak1,
Isca1, Isyna1, Itm2c, Itpa, Jade1, Kat2b, Kdelr2, Khdc4, Khk, Klc4, Kmo, Ldha, Ldhal1, Lmbrd1, LOC103690178, Lsm14a, Ltap1, Luc7l2, Macroh2a1, Manba, Mat2b, Mcm3ap, Mcrip2, Me1, Mesd,
Mgat4b, Mgmt, Mrpl16, Mrpl28, Mrpl32, Mrpl9, Mrps33, Msl1, Mtarc2, Naxe, Ncbp1, Ndufa10l1, Ndufb11, Ndufb8, Ndufv2, Nedd8, Nek7, Nfe2l2, Nme1, Nomo1, Nsun2, Odc1, Osbpl9, Ostf1, Paxx,
Pcolce, Pdzk1ip1, Pfdn5, Pgam1, Pigu, Plrg1, Pnpt1, Polr2g, Ppa1, Ppp1cc, Ppp1r1a, Ppp2ca, Prdx1, Prdx2, Prodh2, Psma2, Psma4, Psma5, Psma6, Psmb3, Psmb7, Psmc1, Psmc2, Psmd5, Psme1,
Ptcd3, Pttg1ip, Rab11a, Rab17, Rack1, Rarres2, Rbm39, Rbm8a, Rexo2, RGD1564906, RGD1565157, Rhcg, Rheb, Rmi1, Rnf128, Rnf139, Rnls, Rnpep, Rpl10, Rpl10a, Rpl12, Rpl21, Rpl32, Rpl35a, Rpl39,
Rps10, Rps15, Rps17, Rps19, Rps20, Rps3a, Rps5, Rps6, Rpsa, Rraga, Rsl1d1, S100a4, S100a9, Sae1, Samm50, Sar1b, Sat2, Sdc2, Selenoh, Serpina10, Sertad1, Slc22a12, Slc25a4, Slc29a3, Slc2a5,
Snrnp27, Snrpel1, Sod1, Sparc, Spp1, Spp2, Sptbn1, Sptlc1, St3gal6, Stmn1, Stt3b, Sub1, Sult1a1, Sult1c2a, Tbca, Tbce, Tceal9, Tepsin, Tgoln2, Thap3, Tle5, Tm9sf2, Tmed2, Tmed7, Tmed9,
Tmem223, Tmem256, Tmem50a, Tmlhe, Tollip, Tpd52l2, Trpm7, Tst, Txn1, Txndc12, Uba2, Uck1, Ufsp2, Unc50, Uqcc2, Urod, Use1, Usp3, Usp33, Vim, Vps25, Vps29, Wapl, Wls, Wtap,
Xpo1, Xylb, Yipf5, Yrdc, Ythdf3, Zdhhc16, Zfp469

Down-regulated or lower (293):
Rps8, Fads1, Palm2akap2, Hspa5, Cbs, Hoga1, Cd74, Vmp1, Mrps35, Hadh, Cfl1, C13h1orf115, Btg2, Perp, Echs1, Lrp2, Eef1b2, Aadat, Stard7, Tacr1, Tomm22, Nat8f3, Wdr83os, Cisd1, Sdhb,
Slc7a12, Hacl1, Atp5mc3, Dlat, Sypl1, Lhpp, Abhd14b, Cycs, Cltc, Crym, Laptm4b, Mrps5, Tpm4, Plpbp, Tspan3, C1qbp, Ninj1, Acox1, Chd1l, Ddx6, Dgkg, Lamp2, Slc38a3, Eci3, Nr1h3,
Abhd17c, Bcap31, Psat1, Smad5, Krt7, Hcfc1r1, Ctbp1, Hpn, Maf, Napa, G6pc1, Glod5, Crtap, Ddc, Cstb, Mgat3, Pklr, Bri3, Selenbp1, Atp5f1a, Rab5if, Cpq, Ctdsp1, Gstt3, Slc48a1,
Ldaf1, Acsm2, Nlgn2, Pck1, Cela1, Fah, Larp4b, Phpt1, Plpp3, Suclg1, Hspa2, Mrps16, Rmnd5a, Gamt, Coa5, Pcbp1, RT1-Da, Sdhd, Clpx, Pccb, Lamtor1, Mrfap1, Gchfr, Apoo, Pgk1,
Glmp, Tsc22d1, Ndufb5, Ahcy, Lage3, Vdac2, Src, Slc25a3, Terf2ip, Plac8, Smagp, Hao2, Mag, Calm3, Cryz, Sf3b2, Ibsp, LOC120102456, Pdk2, LOC690109, Kgd4, Prxl2b, Dmgdh, Slc6a8, Tpcn1,
Retsat, Kcna2, Spred2, Umod, Csad, Osgin1, Clcn1, Ptpa, Klk1b3, Zc3h15-ps3, Glb1, Ndrg1, Galnt11, Tmem252, Popdc2, Atrnl1, Apcs, Mpst, Scnm1, Acy1, Pxmp2, Slc25a45, Hsbp1, Scamp2, Brd2,
Pecr, Zfp36, Sdcbp, Rnf5, Rhot1, Vps51, Dhtkd1, Dusp3, Hspa8, Cux1-ps1, Egf, Sec31a, Bckdk, Tsen34, Nrep, Pxmp4, Kank1, Cxxc5, Snw1, Taldo1, Slc25a10, Mbd3, Msrb1, Tsc22d4, Marchf6,
Lrrc42, Cotl1, Ppp2r1b, Adh1c, Atp5f1d, Cxcl16, Nptxr, Rab11b, Ak4, Pyroxd2, Kiaa1191, Acaa2, Ak3, Gabarap, Arf4, Sostdc1, Slc4a4, Banf1, Mrps11, Tcp1, Tpp1, Dusp2, Abhd14a, Tmem250, Tagln,
Asic3, Agxt2, Phb2, Hk1, Slc6a18, Adtrp, Dcxr, Calb1, Dpys, Xpo7, Esd, Tln1, Chpt1, Nherf1, Axin1, Rrp7a, Tff3, Ranbp1, Hibadh, Camk2n1, Sars1, Snx3, Lrpap1, Tubb4b, Cth,
Anp32e, Dio1, Rida, Rnasek, Nit1, Idh3g, Tmbim6, Atp5mc2, Dnajc8, Cpeb4, Cnpy3, Dusp7, Slc22a18, Rere, Igfbp5, Slc27a2, Pgap6, Gadd45a, Wbp2, Uqcrc2, Dpp7, Pabir1, Guk1, Upb1, Adra1b,
Sert1, Papss1, Fbp1, Oxa1l, Pts, P4hb, Etfb, Dnpep, Fxyd2, Trappc6a, Slc37a4, Gatm, Pah, Mpp1, Ethe1, Plekhb2, Efr3a, Shmt2, Espn, Ltbp4, Thada, Aldh6a1, Slc7a7, Clta, Slc3a1,
Abca2, Mif, Nisch, Folr1, Cyb5a, Ube2z, F3, Furin, Ndufs7, Grhpr, Chst10, Copg1, Atp5f1c, Myh9, Anpep, Agtrap, Micos10, Maf1

Gene set: Tenidap-75 mg/kg in Corn Oil-Rat-Kidney-5d
